# BRD-A01643550_PREDNISOLONE ACETATE_HCC515_24.0_h_10.0_um

Organism: Homo sapiens
Source: Harmonizome dataset LINCS L1000 CMAP Signatures of Differentially Expressed Genes for Small Molecules
Set type: small molecule perturbation
Association: gene-small molecule associations by differential expression of gene following small molecule perturbation
Measurement: gene expression by L1000 assay

Increased expression (64):
MUC1, PRR15L, CLDN8, PER1, NAMPT, TSC22D3, KCNJ16, PIP, MT1M, ME2, MAOA, MYC, MYO1B, MT1F, HBB, S100A8, IGKV4-1, MUC4, TACSTD2, BCL6, ADH1B, ASS1, JCHAIN, EFNA1, FKBP5,
GLUL, ZBTB16, MME, RPS6KA2, GAL, IGL, IGHM, PPL, TXNIP, CXCL13, CXCL2, FABP4, CD9, IGKV1-5, DEPP1, CLDN7, LUM, CD24, CLU, FHL1, LTF, AKAP13, CFD, SLPI, GALNT3,
JADE2, IGKC, JUP, KLF9, MT1X, CYP4B1, KCTD5, CA1, GPRC5A, RPS4Y1, 1060P11.3, DCN, MT1G, SOD2

Decreased expression (67):
- ABCC4 (ATP binding cassette subfamily C member 4 (PEL blood group))
- AKR1C3 (aldo-keto reductase family 1 member C3)
- ALDH1A1 (aldehyde dehydrogenase 1 family member A1)
- AMIGO2 (adhesion molecule with Ig like domain 2)
- AP1S2 (adaptor related protein complex 1 subunit sigma 2)
- APOBEC3G (apolipoprotein B mRNA editing enzyme catalytic subunit 3G)
- ARL4C (ARF like GTPase 4C)
- AXL (AXL receptor tyrosine kinase)
- BAMBI (BMP and activin membrane bound inhibitor)
- BGN (biglycan)
- CDC25B (cell division cycle 25B)
- CDC45 (cell division cycle 45)
- CDH2 (cadherin 2)
- CDKN1B (cyclin dependent kinase inhibitor 1B)
- CDKN3 (cyclin dependent kinase inhibitor 3)
- CEACAM5 (CEA cell adhesion molecule 5)
- COL4A2 (collagen type IV alpha 2 chain)
- CX3CR1 (C-X3-C motif chemokine receptor 1)
- DAB2 (DAB adaptor protein 2)
- DKK3 (dickkopf Wnt signaling pathway inhibitor 3)
- DLX2 (distal-less homeobox 2)
- DUSP4 (dual specificity phosphatase 4)
- EMP3 (epithelial membrane protein 3 (MAM blood group))
- ETV5 (ETS variant transcription factor 5)
- FADS1 (fatty acid desaturase 1)
- FHL2 (four and a half LIM domains 2)
- FLRT2 (fibronectin leucine rich transmembrane protein 2)
- GALNT6 (polypeptide N-acetylgalactosaminyltransferase 6)
- H1-0 (H1.0 linker histone)
- IER3 (immediate early response 3)
- IFI44L (interferon induced protein 44 like)
- IFI6 (interferon alpha inducible protein 6)
- IGFBP3 (insulin like growth factor binding protein 3)
- LEF1 (lymphoid enhancer binding factor 1)
- LGALS1 (galectin 1)
- LGALS3 (galectin 3)
- MDK (midkine)
- MYBL1 (MYB proto-oncogene like 1)
- NDP (norrin cystine knot growth factor NDP)
- NPY (neuropeptide Y)
- NTS (neurotensin)
- NUCKS1 (nuclear casein kinase and cyclin dependent kinase substrate 1)
- OAT (ornithine aminotransferase)
- PDGFA (platelet derived growth factor subunit A)
- PDLIM5 (PDZ and LIM domain 5)
- PEG10 (paternally expressed 10)
- PRSS2 (serine protease 2)
- PTN (pleiotrophin)
- RBP1 (retinol binding protein 1)
- RECQL (RecQ like helicase)
- RNASE1 (ribonuclease A family member 1, pancreatic)
- RPL37A (ribosomal protein L37a)
- SCD (stearoyl-CoA desaturase)
- SCG5 (secretogranin V)
- SERPINE2 (serpin family E member 2)
- SFRP1 (secreted frizzled related protein 1)
- SOBP (sine oculis binding protein homolog)
- SPDEF (SAM pointed domain containing ETS transcription factor)
- SPRY2 (sprouty RTK signaling antagonist 2)
- TCEAL9 (transcription elongation factor A like 9)
- TGFBI (transforming growth factor beta induced)
- TM4SF1 (transmembrane 4 L six family member 1)
- TPM1 (tropomyosin 1)
- TSPAN8 (tetraspanin 8)
- TYMS (thymidylate synthetase)
- WSB2 (WD repeat and SOCS box containing 2)
- XIST (X inactive specific transcript)
